gabexate-7357
Homo sapiens, Harmonizome dataset CMAP Signatures of Differentially Expressed Genes for Small Molecules

Set type: small molecule perturbation
Association: gene-small molecule associations by differential expression of gene following small molecule perturbation
Measurement: gene expression by microarray

Increased expression (100):
ADAP1, AMBP, ANP32A-IT1, APBA3, ARHGEF2, ATF7IP, ATXN2L, CADM4, CASS4, CCN1, CDC25C, CNKSR2, COL1A1, COL6A1, CTDSPL, DCAF1, DFFB, DGKE, DNAJC4, DPYSL4, DUSP2, DVL2, EDN2, EDNRB, EGFL7,
ETV7, FAM13C, FAM169A, FBXO2, FGF2, FGFR4, FLJ22184, GNAS, GRK5, GRM8, H2AC16, HOMER3, HPS1, HYAL4, IKZF1, ING4, ITPK1, KIF25, KMT2A, LARS2, LGALS2, LGR5, LHX6, LRP2, LRP5L,
MAPK8IP3, MCF2L, MED16, MINK1, MMP14, NDST1, NFKB2, NFKBIB, NLRX1, OASL, OR2F1, PART1, PARVB, PCOTH, PDE11A, PITX2, PLA2G6, PLIN2, POFUT1, PPP2R5B, PRF1, RABEP2, RBP4, RGS12, RGS14,
RIPOR1, RLN1, RNF208, RUNX1, S100A8, SERPINA1, SLC25A23, SLC2A11, SMARCD1, SPOCK3, SPTBN1, STIM1, TLE1, TLR8, TMPRSS2, TNK1, TRBC1, TRIB2, TSPY1, WDFY3, XK, ZMIZ2, ZNF710, ZNF783, ZNF821

Decreased expression (99):
- RAB23 (RAB23, member RAS oncogene family)
- RNF25 (ring finger protein 25)
- LCP1 (lymphocyte cytosolic protein 1)
- KLF3 (KLF transcription factor 3)
- SLC26A6 (solute carrier family 26 member 6)
- CEMIP2 (cell migration inducing hyaluronidase 2)
- FLJ11710
- INSIG2 (insulin induced gene 2)
- TPST1 (tyrosylprotein sulfotransferase 1)
- ADAP2 (ArfGAP with dual PH domains 2)
- SKIC2 (SKI2 subunit of superkiller complex)
- PLA2G3 (phospholipase A2 group III)
- GLS2 (glutaminase 2)
- HP1BP3 (heterochromatin protein 1 binding protein 3)
- FKBP10 (FKBP prolyl isomerase 10)
- PCDHA9 (protocadherin alpha 9)
- ABT1 (activator of basal transcription 1)
- SYTL2 (synaptotagmin like 2)
- ENTPD7 (ectonucleoside triphosphate diphosphohydrolase 7)
- OLFML2A (olfactomedin like 2A)
- GSTCD (glutathione S-transferase C-terminal domain containing)
- NRSN2 (neurensin 2)
- SPIDR (scaffold protein involved in DNA repair)
- ADCY7 (adenylate cyclase 7)
- CHML (CHM like Rab escort protein)
- ZNF35 (zinc finger protein 35)
- GPATCH2L (G-patch domain containing 2 like)
- H2BC4 (H2B clustered histone 4)
- PIM2 (Pim-2 proto-oncogene, serine/threonine kinase)
- ZNF573 (zinc finger protein 573)
- ZNF227 (zinc finger protein 227)
- NLK (nemo like kinase)
- GDAP1 (ganglioside induced differentiation associated protein 1)
- ADGRE5 (adhesion G protein-coupled receptor E5)
- CENPT (centromere protein T)
- FHIP2B (FHF complex subunit HOOK interacting protein 2B)
- SLC46A3 (solute carrier family 46 member 3)
- UPP1 (uridine phosphorylase 1)
- SDC3 (syndecan 3)
- PODXL2 (podocalyxin like 2)
- RAB32 (RAB32, member RAS oncogene family)
- TOLLIP (toll interacting protein)
- ACTR3B (actin related protein 3B)
- NEAT1 (nuclear paraspeckle assembly transcript 1)
- NDRG4 (NDRG family member 4)
- ONECUT2 (one cut homeobox 2)
- IFI6 (interferon alpha inducible protein 6)
- LYPD1 (LY6/PLAUR domain containing 1)
- ANKZF1 (ankyrin repeat and zinc finger peptidyl tRNA hydrolase 1)
- ZNF280D (zinc finger protein 280D)
- OR7E156P (olfactory receptor family 7 subfamily E member 156 pseudogene)
- GPC3 (glypican 3)
- KIF13B (kinesin family member 13B)
- ZNF16 (zinc finger protein 16)
- LIG4 (DNA ligase 4)
- HOXC10 (homeobox C10)
- TAF4B (TATA-box binding protein associated factor 4b)
- NIPAL2 (NIPA like domain containing 2)
- ITPRID2 (ITPR interacting domain containing 2)
- PARPBP (PARP1 binding protein)
- NFE2L3 (NFE2 like bZIP transcription factor 3)
- MFSD11 (major facilitator superfamily domain containing 11)
- MCOLN3 (mucolipin TRP cation channel 3)
- MOSPD3 (motile sperm domain containing 3)
- GNL1 (G protein nucleolar 1)
- CRYBG3 (crystallin beta-gamma domain containing 3)
- DMC1 (DNA meiotic recombinase 1)
- INPP5E (inositol polyphosphate-5-phosphatase E)
- ZNF767P (zinc finger family member 767, pseudogene)
- WDR76 (WD repeat domain 76)
- ZNF586 (zinc finger protein 586)
- CDKN2AIP (CDKN2A interacting protein)
- GNA13 (G protein subunit alpha 13)
- ETAA1 (ETAA1 activator of ATR kinase)
- SCYL2 (SCY1 like pseudokinase 2)
- OSMR (oncostatin M receptor)
- AFF4 (ALF transcription elongation factor 4)
- MIS18BP1 (MIS18 binding protein 1)
- HLA-J (major histocompatibility complex, class I, J (pseudogene))
- HMOX1 (heme oxygenase 1)
- BAG4 (BAG cochaperone 4)
- GTF2I (general transcription factor IIi)
- HOXC13 (homeobox C13)
- SP1 (Sp1 transcription factor)
- SH2D4A (SH2 domain containing 4A)
- MBTPS2 (membrane bound transcription factor peptidase, site 2)
- KMT5A (lysine methyltransferase 5A)
- PARP16 (poly(ADP-ribose) polymerase family member 16)
- CRYBB2P1 (crystallin beta B2 pseudogene 1)
- PARP12 (poly(ADP-ribose) polymerase family member 12)
- CDON (cell adhesion associated, oncogene regulated)
- ITGA2 (integrin subunit alpha 2)
- RPGR (retinitis pigmentosa GTPase regulator)
- THBS3 (thrombospondin 3)
- TBC1D17 (TBC1 domain family member 17)
- DHX35 (DEAH-box helicase 35)
- GUCY1B2 (guanylate cyclase 1 soluble subunit beta 2 (pseudogene))
- MCC (MCC regulator of Wnt signaling pathway)
- MBTD1 (mbt domain containing 1)
